Organism: Homo sapiens
Source: Enrichr library LINCS L1000 Chem Pert
Set type: genes differentially expressed after treatment with a drug or compound
Resource: https://clue.io/

Up-regulated or higher (12):
ATP6V0C, CCR3, MEAK7, PVR, DSG2, CRY2, CRTC3, NR2E3, PVALB, MBNL1, NOTCH1, ECD

Down-regulated or lower (24):
- ACAA2 (acetyl-CoA acyltransferase 2)
- ALPL (alkaline phosphatase, biomineralization associated)
- ARHGAP25 (Rho GTPase activating protein 25)
- BRD4 (bromodomain containing 4)
- CACNB1 (calcium voltage-gated channel auxiliary subunit beta 1)
- CFLAR (CASP8 and FADD like apoptosis regulator)
- COPS7B (COP9 signalosome subunit 7B)
- COPS8 (COP9 signalosome subunit 8)
- COPZ1 (coat protein complex I subunit zeta 1)
- CXCR5 (C-X-C motif chemokine receptor 5)
- DKK3 (dickkopf Wnt signaling pathway inhibitor 3)
- DLEC1 (DLEC1 cilia and flagella associated protein)
- FDFT1 (farnesyl-diphosphate farnesyltransferase 1)
- JPT2 (Jupiter microtubule associated homolog 2)
- KIF5C (kinesin family member 5C)
- OXA1L (OXA1L mitochondrial inner membrane insertase)
- PAX8 (paired box 8)
- PCM1 (pericentriolar material 1)
- PHKG2 (phosphorylase kinase catalytic subunit gamma 2)
- PTPRF (protein tyrosine phosphatase receptor type F)
- RAC2 (Rac family small GTPase 2)
- SLC5A6 (solute carrier family 5 member 6)
- SMNDC1 (survival motor neuron domain containing 1)
- TSKU (tsukushi, small leucine rich proteoglycan)

Gene set: CPC014 HA1E 6H-BRD-K79404599-10.0
